BRD-K41845021_-666_MCF7_24.0_h_10.0_um
Homo sapiens, Harmonizome dataset LINCS L1000 CMAP Signatures of Differentially Expressed Genes for Small Molecules

Set type: small molecule perturbation
Association: gene-small molecule associations by differential expression of gene following small molecule perturbation
Measurement: gene expression by L1000 assay

Increased expression (57):
- 1060P11.3
- ACTA1 (actin alpha 1, skeletal muscle)
- ADGRG6 (adhesion G protein-coupled receptor G6)
- AKR1C1 (aldo-keto reductase family 1 member C1)
- ALCAM (activated leukocyte cell adhesion molecule)
- AMIGO2 (adhesion molecule with Ig like domain 2)
- ARHGEF2 (Rho/Rac guanine nucleotide exchange factor 2)
- ASNS (asparagine synthetase (glutamine-hydrolyzing))
- ATF3 (activating transcription factor 3)
- ATM (ATM serine/threonine kinase)
- BTG1 (BTG anti-proliferation factor 1)
- BTG2 (BTG anti-proliferation factor 2)
- CBS (cystathionine beta-synthase)
- CHAC1 (ChaC glutathione specific gamma-glutamylcyclotransferase 1)
- COMP (cartilage oligomeric matrix protein)
- COQ8A (coenzyme Q8A)
- CRISPLD2 (cysteine rich secretory protein LCCL domain containing 2)
- CSTA (cystatin A)
- DDIT4 (DNA damage inducible transcript 4)
- DIXDC1 (DIX domain containing 1)
- DNAJC12 (DnaJ heat shock protein family (Hsp40) member C12)
- EIF3L (eukaryotic translation initiation factor 3 subunit L)
- GARS1 (glycyl-tRNA synthetase 1)
- GAS1 (growth arrest specific 1)
- GPM6B (glycoprotein M6B)
- H2BC21 (H2B clustered histone 21)
- HMOX1 (heme oxygenase 1)
- IL6R (interleukin 6 receptor)
- LCN2 (lipocalin 2)
- MAFF (MAF bZIP transcription factor F)
- MB (myoglobin)
- MICALL1 (MICAL like 1)
- MME (membrane metalloendopeptidase)
- NAP1L1 (nucleosome assembly protein 1 like 1)
- NEBL (nebulette)
- NET1 (neuroepithelial cell transforming 1)
- NFKBIA (NFKB inhibitor alpha)
- PAWR (pro-apoptotic WT1 regulator)
- PHGDH (phosphoglycerate dehydrogenase)
- PNRC1 (proline rich nuclear receptor coactivator 1)
- PRUNE2 (prune homolog 2 with BCH domain)
- RAP1GAP (RAP1 GTPase activating protein)
- S100P (S100 calcium binding protein P)
- SLC7A11 (solute carrier family 7 member 11)
- SOX9 (SRY-box transcription factor 9)
- STC2 (stanniocalcin 2)
- TBX3 (T-box transcription factor 3)
- TNS3 (tensin 3)
- TRIM16 (tripartite motif containing 16)
- TSC22D3 (TSC22 domain family member 3)
- TUBB2B (tubulin beta 2B class IIb)
- VAT1 (vesicle amine transport 1)
- VGLL4 (vestigial like family member 4)
- ZKSCAN1 (zinc finger with KRAB and SCAN domains 1)
- ZMAT3 (zinc finger matrin-type 3)
- ZNF652 (zinc finger protein 652)
- ZNF91 (zinc finger protein 91)

Decreased expression (87):
- ASF1B (anti-silencing function 1B histone chaperone)
- ATAD2 (ATPase family AAA domain containing 2)
- BIRC5 (baculoviral IAP repeat containing 5)
- BUB1 (BUB1 mitotic checkpoint serine/threonine kinase)
- CCNA2 (cyclin A2)
- CCNE2 (cyclin E2)
- CD58 (CD58 molecule)
- CDC25A (cell division cycle 25A)
- CDC6 (cell division cycle 6)
- CDCA3 (cell division cycle associated 3)
- CDCA4 (cell division cycle associated 4)
- CDCA8 (cell division cycle associated 8)
- CDK1 (cyclin dependent kinase 1)
- CDKN2C (cyclin dependent kinase inhibitor 2C)
- CDKN3 (cyclin dependent kinase inhibitor 3)
- CENPA (centromere protein A)
- CENPU (centromere protein U)
- CEP55 (centrosomal protein 55)
- CMC2 (C-X9-C motif containing 2)
- CXCL14 (C-X-C motif chemokine ligand 14)
- DCK (deoxycytidine kinase)
- DLGAP5 (DLG associated protein 5)
- DPP4 (dipeptidyl peptidase 4)
- DSCC1 (DNA replication and sister chromatid cohesion 1)
- DTL (denticleless E3 ubiquitin protein ligase adapter)
- ESPL1 (extra spindle pole bodies like 1, separase)
- EXO1 (exonuclease 1)
- FABP5 (fatty acid binding protein 5)
- FANCI (FA complementation group I)
- FASTKD3 (FASTK mitochondrial RNA regulator 3)
- FEN1 (flap structure-specific endonuclease 1)
- GINS1 (GINS complex subunit 1)
- GINS2 (GINS complex subunit 2)
- H2AX (H2A.X variant histone)
- HJURP (Holliday junction recognition protein)
- HOXB6 (homeobox B6)
- KCTD12 (potassium channel tetramerization domain containing 12)
- LIG1 (DNA ligase 1)
- MAD2L1 (mitotic arrest deficient 2 like 1)
- MCM10 (minichromosome maintenance 10 replication initiation factor)
- MELK (maternal embryonic leucine zipper kinase)
- MKI67 (marker of proliferation Ki-67)
- MRPL17 (mitochondrial ribosomal protein L17)
- MYBL1 (MYB proto-oncogene like 1)
- MYBL2 (MYB proto-oncogene like 2)
- NCAPG2 (non-SMC condensin II complex subunit G2)
- NCAPH (non-SMC condensin I complex subunit H)
- NUSAP1 (nucleolar and spindle associated protein 1)
- OIP5 (Opa interacting protein 5)
- PBK (PDZ binding kinase)
- PCLAF (PCNA clamp associated factor)
- PCNA (proliferating cell nuclear antigen)
- PLK1 (polo like kinase 1)
- PLK4 (polo like kinase 4)
- POLE2 (DNA polymerase epsilon 2, accessory subunit)
- PPIF (peptidylprolyl isomerase F)
- PRC1 (protein regulator of cytokinesis 1)
- PTGER3 (prostaglandin E receptor 3)
- PTTG1 (PTTG1 regulator of sister chromatid separation, securin)
- RAB5C (RAB5C, member RAS oncogene family)
- RACGAP1 (Rac GTPase activating protein 1)
- RFC2 (replication factor C subunit 2)
- RFC3 (replication factor C subunit 3)
- RFC5 (replication factor C subunit 5)
- RRM1 (ribonucleotide reductase catalytic subunit M1)
- RRM2 (ribonucleotide reductase regulatory subunit M2)
- SLBP (stem-loop histone mRNA binding protein)
- SLC16A3 (solute carrier family 16 member 3)
- SLC1A1 (solute carrier family 1 member 1)
- SLC4A4 (solute carrier family 4 member 4)
- SNRNP25 (small nuclear ribonucleoprotein U11/U12 subunit 25)
- STMN1 (stathmin 1)
- SUB1 (SUB1 regulator of transcription)
- SUV39H1 (SUV39H1 histone lysine methyltransferase)
- TACC3 (transforming acidic coiled-coil containing protein 3)
- TACSTD2 (tumor associated calcium signal transducer 2)
- TFPI (tissue factor pathway inhibitor)
- TK1 (thymidine kinase 1)
- TMPO (thymopoietin)
- TPX2 (TPX2 microtubule nucleation factor)
- TRIP13 (thyroid hormone receptor interactor 13)
- TUBB4B (tubulin beta 4B class IVb)
- TUBG1 (tubulin gamma 1)
- TYMS (thymidylate synthetase)
- UBE2C (ubiquitin conjugating enzyme E2 C)
- UBE2S (ubiquitin conjugating enzyme E2 S)
- ZWINT (ZW10 interacting kinetochore protein)
